Organism: Homo sapiens
Source: Harmonizome dataset CM4AI KOLF21J CRISPRi Gene Perturbation Atlas
Set type: gene perturbation
Association: gene-gene perturbation associations by differential expression of gene A following perturbation of gene B
Measurement: gene expression by RNA-seq

Increased expression (216):
TUBA3D, RAG1, PRDM1, CFAP54, LEP, OR2F1, SLC6A3, ANKK1, LAIR1, ZNF541, PGM5, CLIC5, NIM1K, PCDHGB2, GGACT, NR5A1, CER1, SYCE3, TAS2R13, MPL, STRIT1, MRPL28, ABCG4, SLC44A4, CTSF,
UPK2, KCNE1, FAM167A, MAP3K7CL, F2, ACTL10, ISM2, PODN, NR1H4, DGAT2L6, FAM3D, CEMP1, ENPP6, RNF17, NTRK1, ACR, IGFL2, BRINP2, CYP4F12, TRPV5, PECAM1, GIMAP4, MGARP, PAX3, UCP3,
SPNS2, OR10A6, AZGP1, TNFSF15, PON3, NANOS2, PRICKLE3, CD200R1L, CXCL2, FAM90A12, ALPG, STYXL2, PTH1R, MCHR2, BEND2, CAPN9, LDB3, MUSTN1, CALHM5, MATCAP2, DYNLT4, KIF1C-AS1, CFAP97D2, H4C14, IHO1,
ARMH2, GARIN6, CHCT1, DEFB131B, VXN, SMPX, PROZ, TMEM40, TLR7, SPMAP1, ULBP3, NR1I3, SCN10A, MAG, FAM43B, CCDC17, WDR38, SAMD11, FAM131C, FCMR, OR51M1, HTR3C, HTR3E, LRRC73, FRK,
TAS1R1, ARMC12, FGFBP1, RHOXF2, CCDC170, TCP11X1, WFDC6, C3orf18, SV2C, LCT, KCNA6, FNDC8, PCDHGB4, ERMN, IER5L, EPX, AMER3, MTHFSD, GH2, LCP2, GCM2, TMEM86A, CAGE1, PCDHGA4, P2RY13,
CCDC177, EOMES, WNT10B, TYR, DEFB136, FLRT3, SH2D1B, SEL1L2, CD28, NT5C1B, TF, CHIT1, SPATA9, CYP24A1, PCDHA11, PATE4, SSC5D, C10orf90, RGPD5, FAM81B, MYOZ2, HLA-DPA1, TCEAL4, LPO, CSNK2A3,
NEUROD2, LVRN, LUZP4, TDO2, MEIG1, OR4E2, FGF7, FGF9, MMP10, BMP5, ADRA1B, WNT8B, GREM1, PADI1, ADRA1D, SPDYE2B, RFX6, POU5F2, MRGBP, PSMD9, CARMIL3, PHETA2, UBE2QL1, NOL3, BHMT,
APOBEC3F, ZNF732, DNAJC14, POLR2D, PRR5, PDCD6IP, RLN1, KCNAB3, C17orf114, TNFRSF6B, FNTA, CA5B, ZNF766, INTS7, SLC39A6, TTC39B, RSRC2, ZNF358, KXD1, CNTRL, CDV3, EEFSEC, ZNF800, SEC23IP, PNPLA6,
ZNF747, CLK4, SH3BGR, TSTD1, ACVR1, ZCCHC14, GTF2H2, DNAJB1, HSDL1, ISOC2, TXNRD3, CERS4, IRF3, METTL6, TDP2, EIF2S3

Decreased expression (91):
GCK, NKD2, BCO2, P2RX7, CMTM1, FRS2, OPRM1, MICALL2, SNAI2, MAPK8IP2, EFHB, IL4I1, VAMP1, MUC5B, PKMYT1, PCDH9, HES4, UGT1A8, PTX3, RAC2, DET1, DUSP9, MAN2A2, LCN15, DAPL1,
SLC38A6, JHY, NAT1, MINDY4B, CCNA1, LOC124904542, SPMIP3, HSD17B1, DHFR2, MESP2, AQP4, PCDHGA9, CLEC4G, RGS20, MR1, GALR1, RAB24, BTG2, CYTIP, HEG1, BBS12, TFAP2E, CFDP1, SPAG9, VARS1,
CCND1, SLC25A24, AKR1B1, ERICH5, DENND2D, PYCR3, CYTH3, WDR24, SLC22A2, MMP15, SLC3A1, PRRC1, UBAP2, DGKZ, SLC29A3, ATXN3, SARM1, BRMS1, COX10, UBE2T, SLC75A1, TSHZ3, XYLT1, ANKRD29, CA3,
QPRT, H2AC13, ELOF1, PRR5L, THAP12, MRPL41, HS3ST1, MTMR6, NUAK2, GOLPH3L, C12orf42, SPATA20, DLGAP5, FKBP1B, TM9SF3, NIPA1

Gene set: HECTD3
HECT domain containing E3 ubiquitin protein ligase 3. The protein encoded by this gene transfers ubiquitin from an E2 ubiquitin-conjugating enzyme to targeted substrates, leading to the degradation of those substrates. The encoded protein has been shown to transfer ubiquitin to TRIOBP to facilitate cell cycle progression, and to STX8. [provided by RefSeq, Dec 2012] (NCBI Entrez Gene Database, 79654)
